Gene list: FAM78A
Species: Homo sapiens
Database: Harmonizome dataset LINCS L1000 CMAP CRISPR Knockout Consensus Signatures
Description: family with sequence similarity 78, member A.  (NCBI Entrez Gene Database, 286336)
Link: https://ncbi.nlm.nih.gov/gene/286336
Set type: gene perturbation
Association: gene-gene associations by differential expression of gene A following perturbation of gene B
Measurement: gene expression by L1000 assay

Increased expression (250):
COG7, RGCC, CXCL8, GNAS, RNF167, HOPX, SERPINB2, TNFAIP3, S100A7, MMP10, SLPI, PTHLH, FBXO11, TMEM230, LAMP3, RSL1D1, ALOX5AP, CXCL1, IFI27, ATF3, KLF6, CD55, CCL20, PMAIP1, NPIPB3,
NEDD9, EDN1, CXCL2, KRT17, SLC2A5, HACD1, PDZD2, REEP5, BCAT1, S100P, S100A8, CARMIL1, TPM4, FAIM, TMEM100, CREM, PIGP, DMAC2L, KLK10, HBEGF, COPA, BTG3, SELE, CLEC2B, RNF125,
PSMD10, MNAT1, KRT14, USP18, ANGPT2, TMEM185B, TOX, TAF9B, PRSS21, ADPRM, SNAI2, MED6, AQP3, BPHL, KLK6, SSR3, FZD3, CCNB1IP1, EGR1, ASS1, OLR1, MRPS16, KRT6A, KRT13, SST,
PNO1, PCNA, GNA13, PI3, SCEL, EIF1, MYO1B, CADM1, TGFB3, DIPK1A, TREM1, SH3GLB1, PRAME, CFAP20, EGFL6, MUC16, SPRR3, YIPF5, SPATS2L, TRAM1, CD69, CNTN1, NR4A3, HS2ST1, KRT81,
LYRM2, CTTN, EXOC5, RANBP9, CHGB, UQCRC2, NFYA, PRKCH, TRMT2B, KLK8, HSPD1, MTX2, EFNA1, CD200, MDH1, NMD3, INHBB, POPDC3, LITAF, GPM6B, XIC, FABP5, GUSBP3, ACTA2, GMFG,
HSPE1, COL4A6, CLEC2D, NEK7, PPID, NSG1, RGS20, MPHOSPH8, TANK, ANTXR1, SNAPC1, ZMYM5, REL, CORO1A, HSPB1, CARHSP1, CCDC88A, HSPA1A, ATP5F1C, RPL26, EIF2S3, F2RL1, RELB, CSRP3, FAR2,
HSP90AA1, KDM3A, DONSON, LAPTM4B, CAMK2N1, ATF6, CDH5, PIEZO2, NPM1, FASTKD3, DHTKD1, BAALC, ESM1, MAFF, ABCG1, CRK, PPP1R15A, CYP1A1, PGK1, MTRR, ANXA1, NOX4, EGR2, FRS2, WDR7,
IL10RB, GAB2, ABLIM1, THBD, SLC7A11, HSP90AB1, SPON1, RPL36, MRS2, SNHG14, ABHD17B, GAP43, IL13RA2, CLDND1, MYO5A, PIP5K1A, IL36G, CXCL13, TRIM16, FRMD4B, NSA2, GM2A, IL1RAP, TIGAR, S100A2,
MEN1, NXT2, NDFIP1, TKTL1, TRIM36, ARHGEF3, FOSL2, GATA6, PHACTR4, CXADR, ACTG2, COXFA4L2, ARHGDIB, NDUFAB1, NARS2, TMPRSS4, CDC42SE1, JPT2, GTF3C3, ACP6, CX3CL1, NAB1, BCHE, ITGB2, USP36,
IDI2-AS1, OSBPL1A, GPR37, DNAJA1, CHMP5, ELOVL4, KLHL7, RTP4, DNAJB9, PCDH8, MCL1, EGLN3, KLK7, SEMA3A, MAIP1, ADORA2B, ABCG2, HMOX1, RBMS1, PDLIM1, RHOA, LIMA1, CCT4, CERS2, RMND1

Decreased expression (249):
CXCL12 OLFM4 SSBP2 ZBTB18 TMT1A AZGP1 SERPINE2 CYP1B1 FGFR3 CLU SCGB1D2 JCHAIN TBC1D9 STXBP2 TFF3 TPSAB1 ABCC4 IGFBP5 ADIRF CRISP3 EEF1A2 NOTCH2 DHCR24 ACSL1 EPHX1
EMP3 ALDH2 IDH2 FIS1 FASN BLNK SELENBP1 TST KRAS CCNF CCL19 SCGB2A2 ZBTB20 CXCL14 CTSK C4BPA ANPEP ZCCHC24 ALDH1A1 SCPEP1 ZFP36L1 DCXR PLXNB2 SFRP1 CAPN1
VAV3 FADS1 PRKAR2B INTS1 ADD3 PFKL NPY1R CADPS2 CD40 APOD RAPSN CYBA LYN ALB VTCN1 IDO1 CXCL9 GNG11 RTN3 RPS4Y1 AGR2 HIP1R SERPINA1 G0S2 KAZN
EIF5A LY6E SLC3A1 HMGCS2 DSE TECR PLAAT4 PTP4A2 DGKZ PPP1R3C WDR13 ELK3 PID1 DNAJA3 EFHD2 SLC7A8 MPST ATP6V0A1 LTBP2 CRYM MYB TFF1 FBLN1 SYNE2 TSPYL5
FXYD2 CAMKK2 NID2 MAFB CFH CPB1 GPX3 BICC1 INSIG1 C1R SPINT2 IPO13 CEBPA HBZ SPOCK1 PRKCZ CALR PRKCSH GLDC RUFY3 USP22 TBC1D16 IL7R DCAF15 PPP1R1A
IGFBP4 TYMP NTRK2 MICALL2 JAG2 SNTB2 EML3 PPDPF CRISPLD2 ABHD2 PDGFRA CHI3L1 NEAT1 PLCB3 FBP1 BIN1 SMARCA2 MARCHF8 DPEP1 CHST2 PILRB TSPAN13 POU2AF1 GALNT10 CHST15
HSD17B2 IMPA2 ALDOB ITPR3 YKT6 HOXC6 VIM AP2M1 LTF MACROD1 VPS13C FBLN2 KIAA0513 HS3ST1 PLBD1 AKT1 PRR5 MB PDGFRL LEPR VOPP1 P4HB PPP3CA NINJ2 PAFAH1B3
EIF3B PDE4A GLB1L2 CST3 SLC37A4 PDZK1IP1 ACVR1B ANXA5 HEPH MGLL MANSC1 PGD MFHAS1 PFKM TOB1 PDCD4 RXRA NBEAL2 GATM IGFBP6 LBR TXNIP GRAMD4 FAM111A SH3GLB2
GBE1 AKR7A2 SLC26A2 ACAD8 CSGALNACT1 TNK2 TCN1 LOXL1 AXL FTH1 QDPR CHRDL1 EHBP1L1 RAP2A ARPC4 CRIP2 TRIM8 CBS DNAJB14 DCAF11 FARP1 PNPLA6 CCL21 ATG2A CELA3A
CTBP2 NANOG ASRGL1 UGT2B28 TM4SF4 MXD4 POLE RBM47 CD320 EHHADH SCAMP4 UGDH PLAAT3 BCL2L1 PDZK1 PGRMC2 VPREB3 STEAP3 TBL1XR1 CUEDC1 LY75 EPHX2 CROCCP2 SPINK1
